Organism: Homo sapiens
Source: Harmonizome dataset Carcinogenome Chemical Perturbation Carcinogenicity Signatures
Set type: small molecule perturbation
Association: gene-small molecule perturbation associations by differential expression of gene following small molecule perturbation
Measurement: gene expression by L1000 assay

Increased expression (164):
ADGRE5, TBPL1, TIMM17B, SYNE2, PPP1R13B, RELB, ADRB2, ABCC5, CCL2, ST3GAL5, KLHL21, RFNG, GSTZ1, MYLK, E2F2, MAMLD1, NR1H2, HERC6, MLLT11, STAP2, DNAJB2, LCN2, CARMIL1, INPP4B, CAPN1,
EVL, BACE2, STK10, UBQLN2, SNAP25, EPN2, PRKX, HDGFL3, NLRP4, DYRK3, EPHB2, LPAR2, GPER1, CDPF1, KCNK1, AURKA, ARL4C, CCNA1, KIF5C, RPA3, SLC25A13, OXCT1, CEBPD, DCUN1D4, STXBP2,
DDX10, KLK11, STC1, PRSS23, INSIG1, COL16A1, PDLIM4, KLHL9, TBC1D31, KLHDC8A, PLA2G2A, CCNF, MAP7, GNA15, ZBTB35, ACHE, TXNL4B, CDK4, FGFBP1, PAEP, PAXIP1, PSMB8, SATB1, MUC2, SUV39H1,
EFHD2, DENND2D, ANKRD10, ITFG1, NMNAT2, LGR4, AATF, C2CD2L, PGRMC1, COQ8A, FBXO31, SCN1B, MBOAT7, ZFPM2, CA10, KEL, SLC4A8, CENPE, MYBPC2, POLM, STXBP1, GATA4, LINC02762, NPDC1, MB,
CYCS, TBC1D3G, MYL2, TLR3, NINL, TCFL5, EPHA3, SLC36A1, RAD50, XYLT2, SHB, CKM, RCBTB2, PMM2, POMP, IL1R2, ULK1, NT5M, NOC4L, ADAMTS1, ANK2, ARHGEF16, ZDHHC4, ZNF185, SH3TC1,
PTPRN2, SIRT2, CAPRIN2, ZFYVE21, DRC9, PDZRN3, CXCL5, SPINK4, JADE2, SAP30L, GPT, CSRP3, TLR4, SRPK3, MAD1L1, ASPM, ABCA4, ZNF84, INTS15, CD40, NDP, TNIP1, NMU, DZIP1, APOBEC3C,
WDR62, PLEKHM2, CRY2, NUAK2, FOXL2, F8, MCF2L, TARP, TAOK3, UCN, CREB3L1, ZNF862, ATAD3A, EHBP1L1

Decreased expression (109):
TIMM9 DNAJA3 HERPUD1 PCNA ALAS1 ZW10 STAT1 DERA PCCB CNDP2 THAP11 ILK TCERG1 FGFR4 GNAS DCK CASP3 ERBB2 PIK3R4 LRPAP1 FOS OXA1L ADGRG1 FASTKD5 CHMP4B
GTPBP8 AGL UGDH GET1 ATP6V0B DYNLT3 CASP7 IER3 RPS5 EXT1 MKRN2 MAIP1 PPP2R5E PAM16 ZC3H7A NCK2 MVP CCNH PROS1 SQSTM1 CWF19L1 FIS1 NAP1L4 TOMM34 CD69
CCNT1 STOM PDHB SEC13 TNFAIP8 AZGP1 YTHDF1 CTSL ACTR8 SPCS1 MRPL58 ALDH7A1 MSX1 CYB5A SLIT2 ACTL6A NDUFV2 HIF1A AXIN1 GLT8D1 TM9SF2 KRT10 RPS8 DDB2 RHOA
RGS2 BCL2L13 RBM6 GLYR1 CLPX YRDC LHX6 HDHD5 MCM3 CRBN DDX47 PPP1R1A HSD17B10 TPST2 STIL FTL CD58 VGLL3 MYNN TMEM204 CITED1 HLA-E RPN2 RWDD1 METTL22
NUDT9 PAFAH1B3 DNAJC3 RABL6 RPL10A DPH2 CERS6 COA7 FCHSD2

Set: CRCGN008_HEPG2_24H:C08
1,1,1-trichloroethane, technical grade 19.5 um perturbation at 24 h in HEPG2 (Carcinogenome)
